Gene set: ceforanide-6751
Species: Homo sapiens
Database: Enrichr library Old CMAP
Set type: genes differentially expressed after treatment with a drug or compound
Resource: http://www.broadinstitute.org/cmap/

Up-regulated or higher (100):
- ACTN2 (actinin alpha 2)
- APLP2 (amyloid beta precursor like protein 2)
- ASPHD1 (aspartate beta-hydroxylase domain containing 1)
- ASPN (asporin)
- ATP10B (ATPase phospholipid transporting 10B (putative))
- ATXN7L1 (ataxin 7 like 1)
- BICC1 (BicC family RNA binding protein 1)
- BTG2 (BTG anti-proliferation factor 2)
- CACNA1G (calcium voltage-gated channel subunit alpha1 G)
- CCL23 (C-C motif chemokine ligand 23)
- CEMP1 (cementum protein 1)
- CHRNA9 (cholinergic receptor nicotinic alpha 9 subunit)
- CLUL1 (clusterin like 1)
- CNOT9 (CCR4-NOT transcription complex subunit 9)
- CTRC (chymotrypsin C)
- CYBRD1 (cytochrome b reductase 1)
- CYP2A6 (cytochrome P450 family 2 subfamily A member 6)
- CYP3A5 (cytochrome P450 family 3 subfamily A member 5)
- CYTH4 (cytohesin 4)
- DCTN1 (dynactin subunit 1)
- DDO (D-aspartate oxidase)
- DSG3 (desmoglein 3)
- DSTYK (dual serine/threonine and tyrosine protein kinase)
- DUSP9 (dual specificity phosphatase 9)
- EDN3 (endothelin 3)
- EDNRB (endothelin receptor type B)
- EEF1D (eukaryotic translation elongation factor 1 delta)
- ELOVL5 (ELOVL fatty acid elongase 5)
- FCAR (Fc alpha receptor)
- FLJ11292
- FPR1 (formyl peptide receptor 1)
- GUK1 (guanylate kinase 1)
- H1-3 (H1.3 linker histone, cluster member)
- H4C6 (H4 clustered histone 6)
- HABP4 (hyaluronan binding protein 4)
- HIRA (histone cell cycle regulator)
- HOXC5 (homeobox C5)
- IDS (iduronate 2-sulfatase)
- IGLJ3 (immunoglobulin lambda joining 3)
- IL11 (interleukin 11)
- IL6ST (interleukin 6 cytokine family signal transducer)
- INPP4A (inositol polyphosphate-4-phosphatase type I A)
- ITGB1 (integrin subunit beta 1)
- KCND3 (potassium voltage-gated channel subfamily D member 3)
- KDELR3 (KDEL endoplasmic reticulum protein retention receptor 3)
- KRAS (KRas proto-oncogene, GTPase)
- KRT12 (keratin 12)
- LAMB4 (laminin subunit beta 4)
- MAPK11 (mitogen-activated protein kinase 11)
- MAPK8 (mitogen-activated protein kinase 8)
- MCTP2 (multiple C2 and transmembrane domain containing 2)
- MRM1 (mitochondrial rRNA methyltransferase 1)
- MS4A6A (membrane spanning 4-domains A6A)
- MUC7 (mucin 7, secreted)
- MX1 (MX dynamin like GTPase 1)
- NCAM1 (neural cell adhesion molecule 1)
- NFKB2 (nuclear factor kappa B subunit 2)
- NOL10 (nucleolar protein 10)
- NR4A2 (nuclear receptor subfamily 4 group A member 2)
- NRG1 (neuregulin 1)
- NRTN (neurturin)
- ONECUT2 (one cut homeobox 2)
- PAEP (progestagen associated endometrial protein)
- PDE6B (phosphodiesterase 6B)
- PDLIM3 (PDZ and LIM domain 3)
- PHLDB1 (pleckstrin homology like domain family B member 1)
- PKP4 (plakophilin 4)
- PP14571
- PPP1R1A (protein phosphatase 1 regulatory inhibitor subunit 1A)
- PSORS1C1 (psoriasis susceptibility 1 candidate 1)
- RAD23B (RAD23 nucleotide excision repair protein B)
- RGS10 (regulator of G protein signaling 10)
- RHO (rhodopsin)
- RPL10L (ribosomal protein L10 like)
- RPL14 (ribosomal protein L14)
- RPL38 (ribosomal protein L38)
- RPS11 (ribosomal protein S11)
- RUNX1 (RUNX family transcription factor 1)
- S100A13 (S100 calcium binding protein A13)
- SCNN1B (sodium channel epithelial 1 subunit beta)
- SIGLEC8 (sialic acid binding Ig like lectin 8)
- SLC11A1 (solute carrier family 11 member 1)
- SLC16A3 (solute carrier family 16 member 3)
- SLC17A2 (solute carrier family 17 member 2)
- SLC23A2 (solute carrier family 23 member 2)
- SLC25A21 (solute carrier family 25 member 21)
- SLC3A1 (solute carrier family 3 member 1)
- SMG7 (SMG7 nonsense mediated mRNA decay factor)
- SPOCK2 (SPARC (osteonectin), cwcv and kazal like domains proteoglycan 2)
- STATH (statherin)
- SUGP1 (SURP and G-patch domain containing 1)
- TBCD (tubulin folding cofactor D)
- THBD (thrombomodulin)
- TMEM144 (transmembrane protein 144)
- TYMP (thymidine phosphorylase)
- UNC13A (unc-13 homolog A)
- USP2 (ubiquitin specific peptidase 2)
- ZNF768 (zinc finger protein 768)
- ZNF770 (zinc finger protein 770)
- ZNRF4 (zinc and ring finger 4)

Down-regulated or lower (100):
- ABCA3 (ATP binding cassette subfamily A member 3)
- ADAT1 (adenosine deaminase tRNA specific 1)
- ADGRF1 (adhesion G protein-coupled receptor F1)
- ADGRG6 (adhesion G protein-coupled receptor G6)
- AFAP1 (actin filament associated protein 1)
- ALDH3A1 (aldehyde dehydrogenase 3 family member A1)
- ALKBH4 (alkB homolog 4, lysine demethylase)
- ANKFY1 (ankyrin repeat and FYVE domain containing 1)
- ANP32A-IT1 (ANP32A intronic transcript 1)
- APOBEC3C (apolipoprotein B mRNA editing enzyme catalytic subunit 3C)
- ARHGEF26 (Rho guanine nucleotide exchange factor 26)
- ASH1L (ASH1 like histone lysine methyltransferase)
- ATP1A3 (ATPase Na+/K+ transporting subunit alpha 3)
- BACE1 (beta-secretase 1)
- BRINP1 (BMP/retinoic acid inducible neural specific 1)
- BTF3P12 (basic transcription factor 3 pseudogene 12)
- CCT6B (chaperonin containing TCP1 subunit 6B)
- CD3D (CD3 delta subunit of T-cell receptor complex)
- CHD8 (chromodomain helicase DNA binding protein 8)
- CHM (CHM Rab escort protein)
- CHRNB1 (cholinergic receptor nicotinic beta 1 subunit)
- CLCN5 (Cl-/H+ antiporter 5)
- CPZ (carboxypeptidase Z)
- CTC1 (CST telomere replication complex component 1)
- CYP27B1 (cytochrome P450 family 27 subfamily B member 1)
- CYP7B1 (cytochrome P450 family 7 subfamily B member 1)
- DCLRE1A (DNA cross-link repair 1A)
- DEF6 (DEF6 guanine nucleotide exchange factor)
- DHRS11 (dehydrogenase/reductase 11)
- DNAL4 (dynein axonemal light chain 4)
- DOCK1 (dedicator of cytokinesis 1)
- DTX2 (deltex E3 ubiquitin ligase 2)
- EFNA3 (ephrin A3)
- EML4 (EMAP like 4)
- EXOC5 (exocyst complex component 5)
- FBXW7 (F-box and WD repeat domain containing 7)
- FCGRT (Fc gamma receptor and transporter)
- FKBP5 (FKBP prolyl isomerase 5)
- FUZ (fuzzy planar cell polarity protein)
- GPD1L (glycerol-3-phosphate dehydrogenase 1 like)
- GPR176 (G protein-coupled receptor 176)
- GRAMD4 (GRAM domain containing 4)
- GTF3C5 (general transcription factor IIIC subunit 5)
- HDAC11 (histone deacetylase 11)
- HELZ (helicase with zinc finger)
- HP1BP3 (heterochromatin protein 1 binding protein 3)
- IGFLR1 (IGF like family receptor 1)
- IL17RA (interleukin 17 receptor A)
- IPO8 (importin 8)
- IREB2 (iron responsive element binding protein 2)
- KDM7A (lysine demethylase 7A)
- KLF3 (KLF transcription factor 3)
- KMT5A (lysine methyltransferase 5A)
- LIG4 (DNA ligase 4)
- LINC00597 (long independently transcribed non-coding RNA 597)
- LINC01711 (long independently transcribed non-coding RNA 1711)
- LINC01963 (long independently transcribed non-coding RNA 1963)
- LOC100127972
- LOC150759
- LPAR4 (lysophosphatidic acid receptor 4)
- LRRC37A3 (leucine rich repeat containing 37 member A3)
- LRRC37A4P (leucine rich repeat containing 37 member A4, pseudogene)
- LRRK1 (leucine rich repeat kinase 1)
- MAP3K2 (mitogen-activated protein kinase kinase kinase 2)
- MB (myoglobin)
- ME3 (malic enzyme 3)
- MED15 (mediator complex subunit 15)
- MFGE8 (milk fat globule EGF and factor V/VIII domain containing)
- MNX1 (motor neuron and pancreas homeobox 1)
- OAS3 (2'-5'-oligoadenylate synthetase 3)
- ODZ3
- PLCD1 (phospholipase C delta 1)
- PLEKHM2 (pleckstrin homology and RUN domain containing M2)
- POMT2 (protein O-mannosyltransferase 2)
- PRB3 (proline rich protein BstNI subfamily 3)
- PRR4 (proline rich 4)
- PTPN14 (protein tyrosine phosphatase non-receptor type 14)
- RAI14 (retinoic acid induced 14)
- RHBDF2 (rhomboid 5 homolog 2)
- RHOBTB2 (Rho related BTB domain containing 2)
- RPGRIP1L (RPGRIP1 like)
- SCGB2A2 (secretoglobin family 2A member 2)
- SCPEP1 (serine carboxypeptidase 1)
- SENP2 (SUMO specific peptidase 2)
- SKA1 (spindle and kinetochore associated complex subunit 1)
- SLC37A1 (solute carrier family 37 member 1)
- SLITRK5 (SLIT and NTRK like family member 5)
- SMPDL3B (sphingomyelin phosphodiesterase acid like 3B)
- SND1-IT1 (SND1 intronic transcript 1)
- SPRYD7 (SPRY domain containing 7)
- TBC1D22B (TBC1 domain family member 22B)
- TBL1XR1 (TBL1X/Y related 1)
- TMEM156 (transmembrane protein 156)
- UBTF (upstream binding transcription factor)
- UGT8 (UDP glycosyltransferase 8)
- USP5 (ubiquitin specific peptidase 5)
- ZCWPW1 (zinc finger CW-type and PWWP domain containing 1)
- ZNF106 (zinc finger protein 106)
- ZNF606 (zinc finger protein 606)
- ZXDB (zinc finger X-linked duplicated B)
